IRF9 KD HUMAN GSE50588 CREEDSID GENE 2809 UP
Homo sapiens, ChEA3 benchmark signatures

Content: genes that go up after a single transcription factor is knocked out, knocked down or overexpressed (GEO study)

Genes (324):
A2M, A4GALT, ABCD3, ACKR1, ACKR3, ACP5, ADAM19, ADM, ADO, AGPAT5, AICDA, ALDOC, ALOX5AP, ANKRD22, ANKRD29, ANKRD37, ANTXR2, APOL1, APPL1, ASB2, B4GALT5, B4GALT6, BASP1, BCAT1, BDNF,
BHLHE40, BIRC3, BRWD3, BTG2, CARHSP1, CASP1, CAVIN3, CCDC106, CCDC167, CCL17, CCL22, CCM2, CCND1, CCNO, CCNY, CCR7, CD164, CD1C, CD1D, CD40, CD69, CD83, CDK6, CDKN1A, CDKN1B,
CEP135, CEP152, CETP, CHCHD6, CHD8, CHORDC1, CIITA, CLDN12, CLK3, CMSS1, CNOT7, COL9A2, COQ6, CPA4, CPEB4, CPT2, CRKL, CTSD, CTSS, CXCL10, CXCL8, CXCR3, CXCR4, CXCR5, CYB561A3,
CYB5R2, CYTH1, DDIT4, DEK, DHRS13, DHX32, DPM2, DUSP2, DUSP4, EDN1, EGR1, EIF3M, ELAVL1, ELK1, ELMO1, EOMES, ERH, ETV5, FAM111B, FAM162A, FBXL20, FBXO11, FCRL2, FCRL4, FOS,
FSCN1, FSTL3, FTH1P3, FUT4, GABARAPL2, GALE, GALM, GATAD1, GATM, GBE1, GBP4, GET1, GET3, GGACT, GLDC, GPBP1, GRHPR, GRM8, GSTM1, GZMB, HAPLN3, HCP5, HILPDA, HK1, HK2,
HLA-DMB, HLA-DPB2, HLA-DRB6, HMGCS1, HTRA2, ICAM1, ID2, IDO2, IER3, IL13RA1, IL1B, IL32, INSIG2, INTS3, IPCEF1, IRF1, IRF2BP2, IRF5, ITPKA, IVNS1ABP, KAT5, KBTBD7, KCNMB2, KCNN4, KCTD5,
LACTB, LGALS1, LGMN, LHX2, LNPK, LRRC26, LRRC41, LTA, LTB, LY6G5C, MAL, MAP2K2, MAP7D2, MAPK6, MAPKAP1, MARCKSL1, MDFIC, MDH2, MID1IP1, MKNK2, MMP7, MNX1, MOB3A, MOSPD3, MPZL2,
MYLIP, MYRF, NCEH1, NDC1, NDUFA10, NEK7, NIBAN1, NIM1K, NMI, NNT, NPAT, NPEPPS, NPL, NUBP2, NUCKS1, NUDCD2, PAGR1, PAPSS1, PARM1, PCLAF, PDE4B, PFKFB3, PFKFB4, PFKP, PGK1,
PGM1, PIGX, PIK3IP1, PIM2, PINLYP, PKHD1L1, PKM, PLEKHJ1, PLEKHO1, PLOD1, PNPLA8, POFUT4, POLR2E, POLR2G, POP4, PRAC1, PRADC1, PRDM1, PRELID3B, PRKRA, PRL, PRR3, PRRT3, PRRX1, PRTFDC1,
PTGES3, PTPRG, RAB21, RAB33A, RASGRP1, RASSF4, RECQL, RGS16, RGS2, RGS21, RIOK3, RIPOR2, RNF187, RNF19A, RPL8, RRM2B, RSPRY1, RYBP, SBNO1, SCAF1, SDC4, SEMA6A, SEPHS2, SERPINB1, SERPINB9,
SERTAD3, SLC16A3, SLC25A36, SLC2A1, SLC2A14, SLC2A5, SLC31A2, SLC39A9, SLC71A2, SLFN11, SNX10, SNX5, SOCS2, SOCS3, SOX9, SPPL3, SPRY1, SRSF1, SSTR2, ST3GAL2, ST7, STAM2, STC2, STK35, STK39,
TAGLN2, TAPBP, TARS2, TBL2, TCF12, TCP1, TENT4B, TICAM1, TMBIM6, TMEM200A, TMEM70, TMPRSS15, TNFAIP3, TNFRSF11B, TNFRSF18, TNFRSF9, TNFSF11, TNFSF4, TNIP1, TNRC6B, TPI1, TRIP10, TSPAN12, TUBA1A, TXLNA,
UBE2E2, UEVLD, UHRF2, UNC119, UPB1, VAMP8, VGLL4, VLDLR, VOPP1, WARS1, WDR89, WFDC2, XCL1, YIPF2, YWHAZ, ZBTB11, ZBTB45, ZDHHC9, ZFP36, ZMYM1, ZNF165, ZNF395, ZNF672, ZNF93
